cyanocobalamin
Homo sapiens, DSigDB

Evidence: expression signature from Connectivity Map microarrays

Down in MCF7 cells (12):
- NPIPB5 (nuclear pore complex interacting protein family member B5)
- TRMT2B (tRNA methyltransferase 2B)
- ZNF652 (zinc finger protein 652)
- XRCC2 (X-ray repair cross complementing 2)
- EIF5A (eukaryotic translation initiation factor 5A)
- GNL3L (G protein nucleolar 3 like)
- LOC613037
- NPIPB3 (nuclear pore complex interacting protein family member B3)
- NPIPB11 (nuclear pore complex interacting protein family member B11)
- NPIPB4 (nuclear pore complex interacting protein family member B4)
- CFDP1 (chromatin remodeling protein CFDP1)
- LINC00273 (long independently transcribed non-coding RNA 273)
